Gene set: CA-72-JV60_0.01uM
Species: Homo sapiens
Database: Harmonizome dataset NIBR DRUG-seq U2OS MoA Box Gene Expression Profiles
Description: Dose=0.01uM, Benzamidine targeting PLG (Novartis, 2332)
Link: https://pubchem.ncbi.nlm.nih.gov/compound/2332
Set type: drug perturbation
Association: gene-drug perturbation associations by differential expression of gene following drug perturbation
Measurement: gene expression by RNA-seq

Increased expression (3):
- VAPA (VAMP associated protein A)
- LHX3 (LIM homeobox 3)
- FKBP1A (FKBP prolyl isomerase 1A)

Decreased expression (36):
- DBN1 (drebrin 1)
- TMEM177 (transmembrane protein 177)
- SNAPC2 (small nuclear RNA activating complex polypeptide 2)
- SON (SON DNA and RNA binding protein)
- FBXW2 (F-box and WD repeat domain containing 2)
- ORMDL3 (ORMDL sphingolipid biosynthesis regulator 3)
- CCDC152 (coiled-coil domain containing 152)
- ZNF574 (zinc finger protein 574)
- TCEAL6 (transcription elongation factor A like 6)
- ERGIC1 (endoplasmic reticulum-golgi intermediate compartment 1)
- HDAC6 (histone deacetylase 6)
- YBX3 (Y-box binding protein 3)
- FARP1 (FERM, ARH/RhoGEF and pleckstrin domain protein 1)
- SMCHD1 (structural maintenance of chromosomes flexible hinge domain containing 1)
- OGDH (oxoglutarate dehydrogenase)
- SMPD4 (sphingomyelin phosphodiesterase 4)
- TUSC2 (tumor suppressor 2, mitochondrial calcium regulator)
- SMIM10L1 (small integral membrane protein 10 like 1)
- WWP2 (WW domain containing E3 ubiquitin protein ligase 2)
- SIGMAR1 (sigma receptor chaperone 1)
- PREX1 (phosphatidylinositol-3,4,5-trisphosphate dependent Rac exchange factor 1)
- VPS11 (VPS11 core subunit of CORVET and HOPS complexes)
- CRLS1 (cardiolipin synthase 1)
- UBA3 (ubiquitin like modifier activating enzyme 3)
- MFSD12 (major facilitator superfamily domain containing 12)
- SURF2 (surfeit 2)
- SEMA3B (semaphorin 3B)
- NAGPA (N-acetylglucosamine-1-phosphodiester alpha-N-acetylglucosaminidase)
- COL8A1 (collagen type VIII alpha 1 chain)
- IBA57 (iron-sulfur cluster assembly factor IBA57)
- ZDHHC5 (zDHHC palmitoyltransferase 5)
- EIPR1 (EARP complex and GARP complex interacting protein 1)
- DNAJB6 (DnaJ heat shock protein family (Hsp40) member B6)
- GSDME (gasdermin E)
- TPMT (thiopurine S-methyltransferase)
- KIF11 (kinesin family member 11)
